# phthalylsulfathiazole-5614

Organism: Homo sapiens
Source: Harmonizome dataset CMAP Signatures of Differentially Expressed Genes for Small Molecules
Set type: small molecule perturbation
Association: gene-small molecule associations by differential expression of gene following small molecule perturbation
Measurement: gene expression by microarray

Increased expression (98):
ADAM29, AIF1, ALDOAP2, ANGPTL2, ARHGAP33, ART1, ASIC1, ASIC4, ATP10A, BAAT, BICDL1, BTN3A3, CACNA1A, CD200, CD52, CD86, CELA3A, CFAP69, CHRNE, CNKSR2, CPEB3, CST4, DNAJC16, DPF1, DTNB,
EDA, EPYC, EVA1B, F13A1, FAM163A, FAM182B, FGF13, FGFBP1, FLJ11710, FSCN1, FZD9, GAB1, H6PD, HIF3A, HOXB5, HTR1D, IDUA, IRF2BP1, KCNIP1, KLRB1, KMO, KRT75, LAMP1, LAPTM5, LARP6,
LGALS2, LHX1, LMF2, LSP1, MAPK10, MARK4, MC5R, MIER2, MIP, MON2, MSN, MUC5AC, MYOZ3, NOVA1, NPY6RP, NRF1, PHF14, PHLDB1, PLCB2, PLCD1, PLSCR2, PML, RAB33A, RARB, RDH16,
RIMS2, RND2, RPS4Y1, S100A8, SFRP4, SHANK2, SLC18A3, SLC1A1, SNTB1, SOX21, SRPK3, ST3GAL4, STK11, SVEP1, SYDE1, SYT11, TBXA2R, TNFRSF25, TRAF3IP3, TRMT1, VCX2, WSCD1, ZNF536

Decreased expression (98):
BIK CDADC1 ZBTB44 MORC3 GABRR2 GNG3 PLD2 H2AC17 RPL10L SLC22A14 ZNF573 GFI1 NALF1 PHC1 OVOL1 TMEM45A LOC100286895 ZNF205 VASP TSPAN5 CBL SETD1A QSER1 LINC00597 CCNL2
CIDEC UPP1 GAMT SMIM14 MAP3K1 HOXC4 SKA1 SSTR4 YJU2 TCHH ZNF711 ATAT1 ASAP1-IT1 ZNF747 PARD6B CLSTN2 NECTIN3 REM1 SDC3 DDIT3 RNF125 LRP5L S100A7 GNAT2 NCALD
TBC1D19 CLK1 GMIP IFT140 IL2 TRAPPC14 TM6SF1 ZNF432 CLCF1 JHY TMEM62 ELOA2 PACS1 LOXL3 TBC1D17 HIRA DYRK3 HOXB2 NEAT1 RNF39 CCDC186 LINC03124 OTUB2 TTLL1 PLCB3
CHST7 DENND2B RCBTB2 OLFML2A FAM110B ACTL8 PRPH GRPR GUSBP3 NT5E CRY2 PRR4 NME5 EPN1 RAB36 PRSS53 POU4F2 RFXAP RPL23AP32 ZBTB22 HP1BP3 CENPO GCNT2
